Gene list: CPC017 HEPG2 6H-sch 58261-10.0
Species: Homo sapiens
Database: Enrichr library LINCS L1000 Chem Pert
Set type: genes differentially expressed after treatment with a drug or compound
Resource: https://clue.io/

Up-regulated or higher (44):
- AAK1 (AP2 associated kinase 1)
- ACAA2 (acetyl-CoA acyltransferase 2)
- AIMP2 (aminoacyl tRNA synthetase complex interacting multifunctional protein 2)
- AKR7A3 (aldo-keto reductase family 7 member A3)
- ALDOB (aldolase, fructose-bisphosphate B)
- ARID4B (AT-rich interaction domain 4B)
- BCL6 (BCL6 transcription repressor)
- CCL5 (C-C motif chemokine ligand 5)
- CDHR1 (cadherin related family member 1)
- CEP72 (centrosomal protein 72)
- CLTB (clathrin light chain B)
- CRB1 (crumbs cell polarity complex component 1)
- DDX19A (DEAD-box helicase 19A)
- DNAH3 (dynein axonemal heavy chain 3)
- DNAI2 (dynein axonemal intermediate chain 2)
- DNTTIP2 (deoxynucleotidyltransferase terminal interacting protein 2)
- DSG2 (desmoglein 2)
- DTL (denticleless E3 ubiquitin protein ligase adapter)
- EHD1 (EH domain containing 1)
- EHMT1 (euchromatic histone lysine methyltransferase 1)
- EIF4B (eukaryotic translation initiation factor 4B)
- ERG (ETS transcription factor ERG)
- ERLIN1 (ER lipid raft associated 1)
- FNDC3A (fibronectin type III domain containing 3A)
- FYN (FYN proto-oncogene, Src family tyrosine kinase)
- GABBR1 (gamma-aminobutyric acid type B receptor subunit 1)
- GPATCH1 (G-patch domain containing 1)
- H2BC8 (H2B clustered histone 8)
- IGHM (immunoglobulin heavy constant mu)
- IL13RA1 (interleukin 13 receptor subunit alpha 1)
- IL16 (interleukin 16)
- ITGB3 (integrin subunit beta 3)
- KCNMA1 (potassium calcium-activated channel subfamily M alpha 1)
- MELK (maternal embryonic leucine zipper kinase)
- MFNG (MFNG O-fucosylpeptide 3-beta-N-acetylglucosaminyltransferase)
- PHGDH (phosphoglycerate dehydrogenase)
- PTK2B (protein tyrosine kinase 2 beta)
- PYGL (glycogen phosphorylase L)
- RASGRP2 (RAS guanyl releasing protein 2)
- SGF29 (SAGA complex associated factor 29)
- STX1A (syntaxin 1A)
- SYNGR3 (synaptogyrin 3)
- ZNF329 (zinc finger protein 329)
- ZWINT (ZW10 interacting kinetochore protein)

Down-regulated or lower (22):
ZNF821, NQO2, CD84, BCL7A, SMYD3, GINS2, FTSJ1, DUSP3, ACOX1, DENR, ADGRE5, NALF2, TDRD3, FGFR4, HAVCR1, ABCD3, CEP85, ATXN2L, KNOP1, CRIPT, GOLPH3, CACNB1
